Organism: Homo sapiens
Source: Enrichr library LINCS L1000 Chem Pert Consensus Sigs
Set type: genes differentially expressed after treatment with a drug or compound
Resource: https://maayanlab.cloud/sigcom-lincs/#/Download

Up-regulated or higher (242):
MAGEA3, CEBPD, VSIG4, CFH, RBP4, TIMM17B, FGG, XPO7, CSRP2, FKBP3, MAP7, NAP1L1, PGK1, QPRT, KRT13, PAK1IP1, PRR11, ZNF721, ORM1, STXBP2, SLPI, ADIRF, ZMYND8, STOM, NDUFAF3,
MCTP1, FXYD1, RGS5, RABGAP1L, MRPL57, COMMD10, PRDX4, TP53I3, DKK1, TSPAN8, MORF4L1, G3BP1, PQBP1, TF, TENT5A, SERPINF1, EIF4E, ARHGEF6, GBP1, CPM, DCXR, RBBP4, RRP8, CD99, LRRC17,
AOC3, TIMP3, CD69, YTHDF1, NFKBIA, ERG, FBLN5, SIVA1, CLC, SDF2L1, CTSW, TMT1A, PSMD10, BST2, CPE, UFM1, ALDH6A1, TIMP4, CD163, MPHOSPH8, SKP1, ADH5, LAGE3, ACD, HAUS2,
LSM7, TSC22D3, ALDH1L1, FXYD3, TNNC1, PCOLCE2, NID2, IKZF1, NEBL, MYL4, AEBP1, GLUL, MATN2, IFITM1, MRPS18A, MIS18A, S100A2, MMP10, NPY1R, PDIA3, FLCN, KRT20, POLR2J, CFD, TMEM47,
ZNF160, NDUFA7, RBM34, RPS4Y1, SLC26A2, EIF2S3, MAGEA6, PAK1, PEX11A, LGALS3BP, IFI44L, ATP8B1, NR2F1, CPS1, NGRN, ERAP2, PIP4K2A, LYPLA1, GPM6B, NTRK2, CCNB2, FERMT1, ANGPT1, CCNE2, FAM107A,
NAAA, PDLIM1, BAG5, FERMT2, GUK1, SPINK1, SAT1, MRPS11, MAGT1, ENO3, HIGD1A, FABP1, ALDH1A3, ID1, FBXO11, AQP3, UXT, RRS1, RSAD2, EIF1AY, HNRNPA3, MFAP4, SERPINE1, POLR2I, LAMB1,
ALOX5AP, CELF2, AGTR1, C1QB, TCTA, APOD, DDT, FKBP5, ACOT9, RHOBTB3, TNFAIP2, CASP7, EIF5, AKIRIN1, MICAL2, LCP2, CNPY3, GPRC5A, DCN, ETS2, SLC2A1, TCIM, FXN, F3, MECOM,
DMAC2L, GPX3, MYBPC1, DCAF16, MRPS16, CDC45, ZBTB16, DICER1, LPL, SRPX2, RGS1, CHPT1, TFDP2, SLC14A1, ITSN1, ECM2, ADD3, HSD11B2, NINJ2, FST, NME4, ATP1A2, GJA1, CGA, EDNRA,
IL7R, EPHA3, BMP2, PUDP, ITM2A, SH3TC1, CRELD2, FBN1, C7, DEPP1, GINS2, NUP93, ID3, OGN, HPRT1, S100P, SPARC, PEBP1, GPC3, LPAR1, ZNF207, ANXA3, COL5A1, KLF5, DPYSL3,
LYRM2, ABCA8, HSPB8, SERPINA1, TMEM50B, KDM5D, LAMA2, ZNF652, ALPK1, KRT19, CYP4B1, IGF2BP3, MARCKS, GUCY1A1, USP7, KLF6, HILPDA

Down-regulated or lower (242):
ACADVL, ADGRL2, AGRN, AHNAK, AKR1B10, ALDH1A1, ALDH2, AMIGO2, ANKRD10, ANPEP, ANXA13, ANXA4, APLP2, ARID1A, ARID4B, ASNS, ATP10D, ATP2B1, ATP6V1D, AZGP1, BACH2, CA12, CA2, CALR, CAPG,
CAPN2, CBX4, CCNG2, CCR2, CCR7, CD200, CD40, CD55, CD83, CDC20, CDH6, CDK19, CHAC1, CHI3L1, CHMP4A, CITED2, CNOT4, CORO1B, CRABP2, CXCL5, CXCL8, CYP1B1, DDAH1, DEFB1, DEPTOR,
DRC9, DUSP5, EFNB3, EFR3A, ELOVL5, EMX2, EPN2, EPS8, ERBB4, EREG, ESR1, ESYT1, EXT1, FAM117A, FAM3C, FBXO46, FCER1A, FCGR2B, FLG, FOSL2, FRY, FZD6, GNG12, GOLGA8A, GOLM1,
GPATCH2, GPR137B, GRB14, GRIA2, GYPC, HBD, HERPUD1, HLA-A, HLA-B, HLA-C, HLA-DOB, HLA-F, HMOX1, HOXC6, IER3, IER5, IGF2R, IL24, IL6, IMPA2, IRF4, IRF8, JUND, KCTD14, KLK5,
LAMP3, LASP1, LGALS2, LGALS4, LPCAT4, LRP12, LYZ, MAD1L1, MAMLD1, MCOLN1, MDFIC, MFSD1, MMP14, MMP7, MNDA, MRPS2, MS4A1, MT1E, MYBL1, MYRF, NBEA, NCAN, NDFIP1, NEO1, NEU1,
NIT1, NLRP2, NMU, NPEPL1, NRP1, NT5DC2, NT5E, OAT, OSBPL10, P4HB, PAPSS1, PCGF2, PDE4A, PDLIM4, PDZK1IP1, PEG10, PIEZO1, PIN1, PKM, PLAC8, PLAU, PLCB1, PLEKHB2, PLEKHF2, PLK2,
PLPPR1, PLS1, PMP22, POU2AF1, PPFIBP2, PPP1R15A, PPP1R3C, PPP2R3A, PPP2R5E, PRKCA, PROM1, PSMD2, PTPRG, QPCT, QSOX1, RAB38, RAB3GAP1, RALGPS1, RAP1GAP, RASGRP1, RASGRP3, RBM15B, REG1A, REG3A, RND3,
RNH1, RRBP1, S100A10, SATB2, SCD5, SEMA4C, SERPINB2, SERPINB4, SERPINB9, SERPINE2, SH3BP4, SHMT2, SIRPA, SLAMF1, SLC17A3, SLC3A1, SLC47A1, SLC61A1, SLC7A8, SMAGP, SNCAIP, SOAT1, SOX11, SOX9, SP3,
SPON2, SQOR, SSBP3, ST6GAL1, STAP1, TDO2, TFAP2C, TFPI2, TGFA, TGFBI, TIAM1, TM4SF4, TMEM131, TMEM158, TMEM255A, TMEM45A, TNC, TNFRSF11B, TNFSF10, TNFSF9, TPBG, TPP1, TRAF4, TRIB2, TRIM2,
TRPS1, TRPV2, TSPOAP1, TST, TTC3, TUBB2A, TXN, TXNDC9, UBE2S, UCHL1, VAT1, VDR, VTCN1, WASF1, WFDC2, ZNF468, ZNF586

Gene set: Triprolidine
